LJP008 A549 24H-I-BET151-0.04
Homo sapiens, Enrichr library LINCS L1000 Chem Pert

Set type: genes differentially expressed after treatment with a drug or compound
Resource: https://clue.io/

Up-regulated or higher (14):
MT1M, CSRP1, MMP12, SCGB1D2, DNAJA3, SCGB2A2, MT1G, ADI1, FABP4, TFRC, NFATC3, SCGB2A1, EFEMP1, TSPAN4

Down-regulated or lower (6):
- IGHM (immunoglobulin heavy constant mu)
- PLAAT4 (phospholipase A and acyltransferase 4)
- S100A11 (S100 calcium binding protein A11)
- SFRP1 (secreted frizzled related protein 1)
- SNAP25 (synaptosome associated protein 25)
- SPATS2L (spermatogenesis associated serine rich 2 like)
